MED17
Homo sapiens, CM4AI KOLF21J CRISPRi Gene Perturbation Atlas, Harmonizome

Up-regulated genes (312):
ABCA8, ACADVL, ACTL8, ADAMTS18, ADGB, ADGRE5, ADORA2A, ADRA1B, AGRN, AK5, AKAP3, ALG1L2, ALOX12, ANKRD23, ANKRD61, ANO3, ANO9, APOL6, ARL5C, ARSD, ASB16, ASIC1, ASIP, ATP4A, ATP5MC2,
B3GALT9, BARX1, BCL3, BCORL1, BGLAP, BIK, BLOC1S1, BMI1, BOD1, BOD1L1, BOLA1, BTN1A1, C10orf105, C1QTNF7, C5orf47, CABP1, CACNB1, CADM3, CALHM6, CAPN11, CARD10, CCDC117, CCDC142, CCDC157, CCDC60,
CCN3, CD38, CDH6, CDH9, CDK3, CDK5, CELSR3, CFAP70, CFB, CGN, CHCHD7, CHL1, CHRNA7, CIMAP2, CLDN20, CMTM2, COG1, COL19A1, CORO2B, CPTP, CRX, CSTF2T, CTSF, CX3CL1, CYB561D1,
DCDC1, DENND1C, DENND3, DISP2, DLG5, DNAH7, DPPA5, DYNLT5, EDDM13, EEFSEC, EFCAB10, EHBP1L1, ELF4, ELFN1, ELN, EPN3, EPOR, ESPN, FAHD1, FAM13C, FAM167A, FAM43A, FBLN7, FBXO4, FBXO43,
FGF12, FGF9, FGFR1, FKBPL, FLOT2, FMO3, FNDC8, FRAT1, FYB2, FZD4, GDPD5, GDPGP1, GEMIN8, GFRA1, GJC3, GLIS2, GLRB, GNG3, GPR87, GPRASP3, GPRIN3, GREM2, GSAP, H2AC16, H4C16,
HADHA, HCST, HERPUD1, HLA-G, HMGCLL1, HPD, HPGD, HRH4, HROB, ICAM4, IFFO2, IGFLR1, IKZF3, IL23A, INPPL1, ITGA9, ITIH4, JAM2, JHY, KCTD21, KDELR3, KRABD4, KRT222, L3MBTL3, LENG9,
LGALS9, LHX4, LIG4, LMNTD2, LMO1, LRRC19, LSM2, LZTFL1, MAOA, MAP6, MATCAP2, MCMDC2, MFF, MGARP, MIEF2, MOK, MPV17L2, MRPL13, MX1, MYL10, NCOA5, NDRG1, NEU4, NFIX, NGEF,
NIP7, NLRP2, NNAT, NOP9, NOX4, NPFF, NPIPA2, NR1I3, NR2C2, NRN1L, NRXN3, NTMT2, NTN1, NUAK1, NUP88, NXNL2, OPRM1, OR2H2, OTUD1, PCSK1, PKD1L2, PKD2L2, PKDCC, PLA2G15, PLAAT5,
PLAC9, PLCB2, PLCD1, PLEKHN1, PM20D1, PNCK, PNMA8A, POLM, POU5F2, PPARGC1A, PPIP5K1, PPP1R1B, PRMT5, PROC, PSMG2, PTGER2, PVALEF, RARB, RBM48, RCBTB2, RD3, REEP1, RENBP, RIN1, RIPOR1,
RNF135, RNF169, SAMD11, SCARA3, SEPTIN1, SERPINF2, SETD7, SGCE, SIRT4, SLC25A48, SLC26A7, SLC34A2, SLC35C1, SLC46A3, SLC51A, SLCO4C1, SMIM18, SMYD2, SNCB, SPATA16, SPMIP3, SPMIP5, SPNS2, SPTBN5, ST8SIA4,
STPG4, STRADA, SUMF1, SUSD2, SUSD5, SYNGR1, SYNJ1, SYPL2, SYTL5, TAGLN3, TEF, TERB1, TFAP2A, TFAP2E, TFEB, TIGD2, TLR6, TM6SF1, TMEM140, TMEM263, TMEM71, TMEM74, TMPRSS11D, TNFRSF10C, TNFRSF13B,
TNNC1, TOP3A, TRIM21, TRMT10C, TSNAXIP1, TSPAN10, TTC33, TTYH2, TUSC3, UBALD1, UBE2L5, UBE2R2, UGT3A1, UPK3A, VILL, VPS18, VWA3B, WDR13, WDR49, WDR93, WFIKKN1, WRAP53, XKR9, YOD1, YRDC,
ZFP2, ZFPL1, ZNF154, ZNF177, ZNF214, ZNF223, ZNF284, ZNF311, ZNF506, ZNF584, ZNF799, ZNF879
